Garcinol
Homo sapiens, Enrichr library LINCS L1000 Chem Pert Consensus Sigs

Set type: genes differentially expressed after treatment with a drug or compound
Resource: https://maayanlab.cloud/sigcom-lincs/#/Download

Up-regulated or higher (246):
NUP85, PSMA7, POU2AF1, CCNE2, OLFML3, PSMB10, TUBB6, DHFR, FABP7, SLC2A5, BAZ1A, ISG20, HMGA1, SPARC, CRABP1, WT1, RPS27L, CDH2, TARP, CD200, RRAGD, LSM5, LUM, RNPS1, THBS2,
CRISPLD2, RFC2, ADGRG2, KRT7, ATP5F1E, BHMT, SLC75A1, DCK, THY1, TRIP13, GPX7, ACTA2, GGH, TXN, IFIT5, CCN1, MARCKS, COX5A, RAPGEF5, CCDC198, SPON1, TAGLN, GINS2, RET, ERGIC2,
TBX2, HNRNPL, IFI44L, TCF7, CBFB, EIF4EBP1, COMP, SPHK1, ENPEP, TYMS, COL11A1, LRRC15, OAS3, SMAGP, SLC39A8, LIG1, EMP2, ZNF512B, RSAD2, BRCA1, KCNE4, HNRNPH3, ANK3, MSLN, MCM4,
GNAS, RGS1, RCN1, PPP2R3C, TIMP3, PPDPF, STK10, LAMP5, AUTS2, SH3YL1, ANOS1, BBOX1, PTX3, HERPUD1, ADIRF, CHEK1, PAK1IP1, AQP3, EAF2, BAALC, SLC17A3, CCP110, FBXO11, SELL, PRKD3,
PDIA6, DDX21, CIAO3, DIPK1A, CCL19, DDX10, ATF5, DOK5, PPIF, FOLR1, RCAN1, GALNT6, TIMM17B, COL10A1, RPL36, TSPYL5, HOPX, PNO1, PDLIM2, NEFM, EBNA1BP2, COLEC11, ATG3, RPIA, ADAT1,
UQCRH, ZNF586, LMO2, SAMSN1, CDC20, CACNA2D2, PRIM1, PDLIM5, IFI27, TNFAIP6, C7, SLC25A32, ADGRF5, ASPA, IRX5, ARPC5L, MCM2, IFRD2, BGN, UBE2C, RGS4, SORBS3, PCLAF, PLLP, TSLIG3A,
TRIM14, PGAM1, SPINT2, MFAP3L, SNRPD1, FSCN1, MYBL1, SPOCK2, FABP5, PLS3, RPL26L1, MRPL15, VDR, INHBA, ADAM12, S100P, ZNF160, CCNF, CCN2, THUMPD2, IFIT1, ATP8B1, THBS1, JPT1, CYB5R2,
G0S2, CAMTA1, EEF1A2, SLC5A6, IFIT3, CTSD, PAM16, UGT2B28, IFI44, MFAP5, VCAM1, STXBP2, CXCL12, RBM34, TIPIN, POU4F1, POSTN, TIMP1, GUSB, CLIC5, CDC45, RAD51, ALDH5A1, ACAT2, ITGBL1,
LXN, BZW2, GBA3, PPP1R14B, XRCC4, COL6A3, EPYC, EIF5A, ICAM3, OGFOD1, BHLHE41, HPRT1, KLF2, ARHGAP32, MAMLD1, PLGRKT, COL2A1, ITGB4, CSTA, SORL1, MRPS16, MRPL23, ECM1, LAP3, MRPL58,
AIMP2, IKZF1, NR2F1, GGCT, DACT1, SDC1, LGALS3BP, SLC25A15, XYLT1, RPP40, SLIRP, LMCD1, PXMP2, NEBL, CRIPT, CXCL9, OLR1, ATP5PD, PRPF4, CYCS, KBTBD11

Down-regulated or lower (248):
EIF4G3, FZD5, GABARAPL1, GCLC, SLC27A3, G6PD, CPD, F13A1, CEMIP2, RC3H2, MBTPS1, RBPJ, NBEA, CREB3L2, SPRR3, CRYBG3, SRPK2, CREB1, KIT, SULT1C2, SDC2, GCNT3, ENO2, PGC, MAPK1,
FUCA1, TNFSF10, HEBP1, KLHDC10, DMBT1, ARMCX2, COL15A1, STC1, PDE9A, MRTFB, CASP10, MAGEA3, ACKR3, GADD45G, KDM5D, KYNU, CXCL8, RPS6KA5, STK39, RXRA, PEG10, ACTC1, TOX3, IGF2BP3, CNOT4,
KDM7A, LPP, VSIG4, TMBIM1, ELOVL5, EHBP1, ACSL1, COG5, ALDH3A2, ALDH1A1, GBP2, SSX1, NDRG1, MYOF, CEACAM1, TMPRSS2, REG1A, ADIPOR2, SLC7A8, RPS4Y1, FAM50A, KANK2, ATP2B4, CEACAM7, KRT13,
C3, DPT, ATP6V0E2, ABCG1, TPSB2, KLK11, SHROOM2, COL4A5, FCGBP, PIR, RCBTB2, WLS, AKR1C2, SETBP1, TSC22D1, GULP1, ITGA6, RBP1, DGCR2, FAM117A, HBP1, SERPINA3, PDP1, LAMA4, KIF1B,
CAMK2N1, TUBB2A, PI3, MAN1C1, PRKAR2B, IRS1, PMM2, COLEC12, ADM, COL18A1, ARFGAP3, SFRP1, PRKACB, DUOX2, CBX6, MLPH, PHACTR2, NRP1, GOLGB1, NCAM1, REG3A, ARHGEF3, ALDH6A1, SPRR1B, HP,
RNASE1, FGL2, RAMP1, ORAI3, TTC3, NBPF10, MMP2, CTSC, STEAP1, NOTCH2, FABP4, CPVL, MMP12, WWTR1, DNMBP, TNFRSF21, KMT5B, CA11, CAMKK2, NEU1, PAPSS1, FTH1, NIT1, CIDEC, TM7SF2,
PLTP, TRIB2, AKR1C3, CES1, CLIP3, CLCA4, SGCB, S100A2, DEFB1, SELENOP, ACADVL, AHCYL1, MECOM, AKR1B10, CD14, MAF, SORD, WFDC2, TFF3, NFE2L3, TRPS1, ARG2, MUC4, ZFP36L1, NMU,
PFKL, VTCN1, FAM8A1, GALNT12, MAGEA6, EIF1AY, TPSAB1, FIS1, CHST1, LRIG1, NTS, TUBA1A, PRAME, CD40, PPL, NFATC3, SND1, CLEC2B, PICALM, GPX2, ACACA, PYGL, NELL2, FAM3C, TPCN1,
GLUL, PLCB1, CXCL1, PDZK1IP1, TACSTD2, LGALS8, GSTA4, TST, TXNRD1, CD55, ACSL3, RDH11, CRTAP, LCN2, RUFY1, MMP1, ENC1, AKR1C1, MAOA, CD46, ACTG2, RERE, IQGAP2, DES, GCNT1,
LMO4, CAMK1, SOCS1, PBXIP1, OLA1, GASK1B, NAMPT, SERPINB3, IDH1, MMD, FLNA, ASMTL, MITF, LGALS2, PLA2G2A, TMC5, FBLN1, EPHX1, HSD17B4, CHD8, BIK, CD9, STX6
